# BA-10-WH72_1uM

Organism: Homo sapiens
Source: Harmonizome dataset NIBR DRUG-seq U2OS MoA Box Gene Expression Profiles
Set type: drug perturbation
Association: gene-drug perturbation associations by differential expression of gene following drug perturbation
Measurement: gene expression by RNA-seq

Dose=1uM, 4-tert-Butyl-N-[4-chloro-2-(hydroxy-pyridin-4-yl-methyl)-phenyl]-benzenesulfonamide, Chemokine CCR9 Receptor Ligands targeting CCR9 (Novartis, 58646038)

Increased expression (13):
RPL38, VPS28, GAPDH, RPS15, MYL12B, NDUFA9, COX5B, RPLP2, SSR4, RPL37A, LGALS1, RPL18A, RPL28

Decreased expression (1):
NFKBIA

Link: https://pubchem.ncbi.nlm.nih.gov/compound/58646038
